# H4C13

Organism: Homo sapiens
Source: CM4AI KOLF21J CRISPRi Gene Perturbation Atlas, Harmonizome

Up-regulated genes (213):
ABCA10 ACER1 AKNAD1 ANGPTL7 ANTXR2 APOA2 APOC2 ARMCX5-GPRASP2 ASPA BCL3 BDKRB1 BHLHA9 BNC1 C8orf74 CAAP1 CABP5 CALML5 CCDC13 CCN6 CCR9 CD180 CD5L CD6 CDC20B CDC26
CENPT CEP295NL CFAP52 CFB CGA CHFR CHRM1 CLDN16 CLYBL COBLL1 COX7B2 CPA2 CPSF4L CTXND2 CXCR2 CXCR5 CXorf65 DBH DCTD DHH DLGAP3 DLK2 DNAAF1 DRICH1 DSG3
EMP1 EN1 ENKUR EPHA5 ERICH3 FAM9C FASTKD1 FBXL22 FGF7 FKBP1C FLI1 FLRT3 FNDC8 FOLR1 GALNT5 GATA1 GDA GEMIN5 GGCX GIMAP4 GOLGA6A GPR12 GPR179 GPX2 GRAPL
GTSF1 GYS2 H4C12 HABP2 HLF HMGCLL1 HMX1 HRCT1 HSPA6 IRX5 ITGA8 ITGAL ITGB3 ITGB7 KCNU1 KCTD4 KLF1 KLK11 LMO3 LOC124903233 LOC124905976 LPAR5 LRRC32 LRRC52 LRTM3
LTF MACROD1 MALT1 MB MFN2 MPL MRPS10 MRPS26 MS4A15 MTCL1 MYF6 NECTIN1 NOL11 NPIPB9 NR0B1 NRN1 NRN1L NYAP2 OAS2 OFD1 OPRD1 OR14A2 OSR1 OXER1 P2RX1
PAPOLB PARP8 PATE2 PCDHB1 PCDHGB1 PCDHGB4 PCSK5 PDYN PERM1 PEX6 PIH1D1 PLEKHS1 PLPP4 PMP2 POLR2C PRAP1 PRDM12 PRR18 PTGS1 PTH RAB41 RANBP3L RASGRP2 RDH16 REG1A
RFPL2 RFPL3 RIIAD1 RIPK3 RNF113B RPL3L RS1 RTTN S100A10 SAA4 SALL3 SBK3 SCAF8 SDR16C5 SELPLG SERINC4 SERPINA10 SERPINE1 SERPINF2 SHOX2 SIGLEC5 SLC10A5 SLC22A9 SLC23A3 SLC25A41
SLC32A1 SLC35F2 SLC6A13 SMIM31 SNAPC3 SPMIP10 SPP2 SPTLC1 ST18 STK38L STMN4 SUPT20HL1 TAOK1 TAS2R13 TBC1D10C TCF25 TCF4 TM4SF19 TMEM176B TMEM266 TMIGD3 TMPRSS15 TMPRSS6 TNFRSF13C TNFRSF9
TRHDE TRMT5 TRPC7 TTLL13 TYROBP UTS2B UVRAG VEPH1 WDR73 XKR3 ZNF225 ZNF491 ZNF586
